CPC005 HT29 24H-calcipotriol-10.0
Homo sapiens, Enrichr library LINCS L1000 Chem Pert

Set type: genes differentially expressed after treatment with a drug or compound
Resource: https://clue.io/

Up-regulated or higher (49):
AASS, ABCC6, ABCC8, ADH5, ADRA2A, ANP32A, APOE, APOOL, ARMC9, ASRGL1, BNC2, BRD3OS, C2CD5, C5, CDC14A, CDHR1, CEBPD, CSF2RA, DCAF11, DGCR6L, DHRS9, DPT, EDEM3, ERLIN1, FBLN1,
FBXO9, FOXC2, FUBP1, HNRNPA3, ID4, IL17RC, ITGB3, ITSN2, LAMP2, NAV2, NR2F6, OGT, OR10J1, PMPCA, PNLIPRP2, PPCDC, PSME4, RAC2, RARB, RBM34, RRN3, SNCA, ST3GAL6, ZNF148

Down-regulated or lower (26):
PPIG, ZNF862, ZNHIT6, ASS1, DDB2, BHMT2, SOX11, ZNF783, IRF5, GUF1, ZNHIT2, CCHCR1, CREB3L1, IFNA2, CD4, CACNB2, HES1, DFFB, IL16, C2, OPLAH, CD320, ATXN7L1, NR0B2, CHRNA5,
DLG1
